# EIF2AK3 knockdown 96h A375

Organism: Homo sapiens
Source: Enrichr library L1000 Kinase and GPCR Perturbations
Set type: genes differentially expressed after knockdown, knockout, mutation or overexpression of the named gene
Resource: https://clue.io/

Up-regulated or higher (300):
ACSS3, ACTA2, ADAM7, AGFG2, AGGF1, AKAP6, AKAP9, AMELX, ANGEL1, APC2, AQR, ARFGEF2, ARIH1, ARPIN, ATP2B3, ATXN3, BAIAP2L2, BAZ1B, BAZ2A, BBS9, BEST1, BIRC7, BRAP, BSDC1, CACNA2D1,
CAMKK2, CANT1, CARD14, CBFA2T2, CBLB, CBY1, CCDC82, CCZ1B, CD209, CDADC1, CDC16, CDH15, CHRNA4, CHRNB4, CHRND, CHRNE, CLBA1, CLCN4, CLCN5, CLK2, CPLANE2, CRACDL, CRISP1, CRYBA4, CSNK1D,
CSNK1E, CUL7, DCAF13, DCAF4, DCAF8, DDO, DDX23, DDX27, DENND4A, DIS3, DLGAP4, DNAJC4, DUX1, DVL2, DYRK1B, EDA, EDDM3A, EEA1, EFCAB6, ELMO2, ELMO3, ELSPBP1, ENGASE, ENOX2, ERC1,
ERCC5, EXOC7, EZH1, FAM224A, FARP2, FBXW10B, FBXW4P1, FDXR, FLJ20712, FLJ42627, FOXO4, FSCN2, GARNL3, GBX1, GCK, GGA1, GJB1, GOLGA1, GOLGA8A, GOLGB1, GOSR2, GPR25, GPR37L1, GPR4, GPR45,
GPX5, GUCY1A2, H1-1, HCG4, HCG4B, HCN2, HCRTR1, ICOSLG, IDS, IDUA, IFT27, IFT54, INO80B, INSL5, INTS3, IRGQ, IZUMO4, KCNJ10, KCNJ9, KCTD13, KIAA0087, KLHL12, KLK14, KLRA1P, KRT12,
L3MBTL1, LCOR, LIN37, LINC02249, LOC100272228, LOC155060, LOC257152, LOC92249, LRCH1, LZTS1, MAGEA8, MAGEB3, MAML3, MAPK8IP1, MAU2, MCF2, MED12, MFAP3L, MGAT5, MLLT1, MMP24, MSI1, MTM1, MYEF2, MYF5,
MYH14, NAGLU, NBR2, NCOA2, NDUFAF5, NEK1, NEU2, NIPBL, NLGN3, NOP14, NOP14-AS1, NPY4R, NR5A1, NSUN5P1, OMP, OR10H1, OSBPL7, P2RX3, P4HTM, PARP11, PCDH11X, PCDHA10, PCDHGA11, PCM1, PCYT1B,
PDGFB, PDK2, PDZD7, PHF20, PHF20L1, PLA2G6, PLA2R1, POM121, PPAN, PPP1R3D, PPP2R2B, PPP6R2, PRKCQ, PRKG1, PRLH, PRR14L, PRR5, PRX, PSEN2, PWAR5, RAB3GAP2, RAB9BP1, RALGAPA1, RANBP2, RAPSN,
RASAL2, RASGRP2, RBM5, RFX3, RGS6, RNF17, RNF216, RNF40, RPL3, RPL37, RPS6, S1PR5, SCAPER, SEMA7A, SENP6, SGSH, SHANK1, SIRT5, SLC12A3, SLC12A4, SLC17A5, SLC23A2, SLC24A1, SLC25A30, SLC2A4,
SLC30A4, SLC9A3, SMARCA1, SMUG1, SNRNP200, SNX1, SPAG11B, SPG11, SPICE1, SRPK3, SRRT, SSTR1, SSTR3, SUGP1, SUN1, SUPT5H, TACR1, TAOK2, TAOK3, TAS2R14, TBX1, TBX4, TLX2, TM9SF4, TMPRSS5,
TNKS, TNPO2, TOB2, TP63, TRD, TRIM3, TRPC5, TTC12, TTC38, UBR2, ULK4, URB1, USP34, VPS13C, VPS33B, VPS39, VPS50, WDTC1, WFDC8, WNK1, WNT11, WRN, WRNIP1, XIAP, XYLB,
YIPF2, ZBTB7C, ZFR2, ZFY, ZFYVE26, ZKSCAN1, ZKSCAN8, ZNF136, ZNF155, ZNF221, ZNF223, ZNF224, ZNF225, ZNF254, ZNF268, ZNF3, ZNF337, ZNF345, ZNF460, ZNF471, ZNF518A, ZNF549, ZNF576, ZNF780B, ZNF80

Down-regulated or lower (300):
ARK2N, LLPH, GML, ZP2, OR10C1, GLRA1, ADAM18, CCZ1, PRDM13, CENPO, KAT8, DSCC1, TOP3A, PFN1, CDKN2D, ANP32CP, STX10, DNAJC11, SLC5A7, CLTA, ADAM5, HFE, TRMO, METTL2B, BCAT2,
PSMD14, GPN1, HTR6, RBMS2, RAC3, AMBN, CHAF1B, CYP4A11, CDKL3, GPR75, CWF19L1, OR2B6, TFDP3, DPH5, ATP6V0A2, PFDN1, CDC27, DCAF15, AUNIP, HTR5A, KATNA1, LOC100131298, NCKIPSD, AQP7, OPRM1,
PCNX1, PLK4, KRT38, AOC2, PRKCA, OR7C1, TEX13A, NUDT6, MYO3A, PVT1, LOC441601, SPTLC1, NMRK2, TRPC1, ZFP2, USP49, ESRRB, MBD2, H4C4, HJURP, NEK2, TUBA8, MXD3, H4C1, H2BC11,
CDKL5, LRCH3, DOLPP1, KIF24, ARR3, NKX6-1, KRT32, CREBBP, GIN1, MT1X, KALRN, GTSE1, YES1, UCP3, TMSB10, OR2B2, DDX28, ING1, YAF2, NOL9, COX10, SLC4A8, MAN1A2, SCAI, LOC51145,
B4GALNT1, DUS2, KSR1, ZNF408, RAB3D, RPL32, TTK, HTR1E, MTPAP, TIAL1, KDM4D, SMG6, CRADD, HTR1D, GPRC5C, GNL3LP1, FAM182B, HMGA1, EFCC1, ZMYM4, NUP88, KIAA1654, EXOG, OR12D2, GLRX3,
ZNF197, RAD51, OSBPL11, TPI1, ZKSCAN3, RABL6, MMP27, NOL10, PTPRJ, FANCA, SSX7, SFXN1, PPP2R5A, RRH, ANXA2, MTA2, POPDC2, BLTP3B, NSUN7, MED27, LRRC37BP1, MRPS34, TCP10L, SERP1, FLT3LG,
SMARCD1, PCTP, SIRT4, CNOT9, LSM12, MRPL9, IGHG1, RPA1, LOC729799, FGF23, ABI2, CHRNB3, YY2, DEPDC1, NECTIN1, XPNPEP1, BIRC5, PPP2CA, FAM66D, BTN1A1, TAS2R4, OTUD7B, KRT37, ERCC8, TSPAN4,
NRXN1, OR52A1, EMC8, LRRC8E, KIF18B, KRT35, FOXN1, ARMC7, COX11, FGF16, SLC35F2, MAGEC2, UBAP1, MTHFR, ROR2, CDC6, LSM2, CDC20, ERCC6L, ARMC8, SLC14A2, TNK1, CCNA2, SS18L2, CEP76,
VN1R1, CDC25C, PRKAA2, BUB1, METTL4, CNTNAP1, FOXD2, NOL12, MKRN3, KCNK7, FGF22, TAAR3P, PRUNE1, JPT2, FOXE3, CNTLN, IL3, IFNA14, ST20, NUMB, NCBP1, ZFP37, PBOV1, THOC5, LOC100507284,
ZNF467, ZBTB48, KIF15, ELAC2, MLLT10, AGFG1, GABRG2, TMEM94, CHAF1A, INTS7, KIR3DX1, CDH18, TAF5, CNGB3, CLDN9, H1-6, VAPA, KIR2DS1, WNT8B, KLF8, GJA8, ARL3, OSBPL10, OAZ3, RYK,
SNTB2, PKMYT1, SAP30, FRMD8, SKA1, TAAR2, EPHA5, ADGRE3, STIL, VAC14, DLK2, MMP16, MAP3K9, TMEM209, DNM1, MYCNOS, SPHK2, MCM10, GTF2A2, EIPR1, EYA3, LDHB, TYMS, NHEJ1, PTTG3P,
GNPDA1, IFNA7, LIMD1, NOX3, MAS1, AZGP1P1, ROS1, NDUFS4, TOR1AIP1, FTSJ1, GINS3, OR5I1, DCLK2, KCNA2, DR1, CENPA, CDKAL1, CBFB, PRELID3A, CYP2A7P1, HTR4, PSPN, KIF18A, GUCA1B, CHCHD3
